Organism: Mus musculus
Source: Enrichr library Gene Perturbations from GEO
Set type: genes differentially expressed after knockdown, knockout, mutation or overexpression of the named gene
Resource: http://www.ncbi.nlm.nih.gov/geo/

Up-regulated or higher (320):
1110038F14Rik, 2010016I18Rik, 6720427H10Rik, 9430015G10Rik, 9430047G12Rik, A030001D16Rik, A930036K24Rik, Aatk, Ackr5, Actg1, Actl7b, Acy1, Adgre1, Adgre4, Adm, Adrb2, AF251705, AI132709, AI195470, Akr1b1, Albfm1, Aldh1b1, Alox12e, Anxa1, Anxa2,
Apoa4, Apoc2, Aqp8, Arsg, Asic5, Asns, Atf5, Atp6v0d2, Basp1, BC021614, BC026585, Bckdhb, Borcs7, Brca2, Btbd10, Btg2, C730036E19Rik, Cabcoco1, Calhm6, Calml4, Casp4, Ccdc42os, Ccl5, Ccl6, Ccn2,
Cd207, Cd52, Cd68, Cdc20, Cdca4, Cdcp1, Cdk5rap1, Cdkn1a, Cdkn2c, Cebpd, Cers6, Ces2b, Ces2g, Cfd, Chac1, Chd1l, Chic1, Chlsn, Cidea, Cirbp, Ckap4, Clca1, Clec1b, Clec4n, Clec7a,
Clic1, Cntln, Col14a1, Col3a1, Col4a1, Col6a3, Colec11, Cort, Cox18, Cox6b2, Gip, Ctps1, Ctsk, Cyba, Cybb, Cyp17a1, Cyp2b9, Cyp39a1, Cyp3a41a, D530037H12Rik, D630033O11Rik, Daglb, Dcn, Ddit4, Degs1l,
Det1, Dguok, Dock11, Dync2li1, Ear3, Efemp1, Emp1, Esm1, Evi2a, Extl1, F8, Fabp7, Fam117a, Fam3c, Fam89b, Fam98b, Fasn, Fcer1g, Fcgr3, Fdx1, Fkbp1b, Fli1, Fndc3b, Folr2, Foxa3,
Foxq1, Fpr1, Frmpd1, Gbp8, Gldc, Gm11772, Gm5600, Gm5617, Gngt2, Golm1, Gpt2, Gramd1a, Gsta2, Gstm2, Gstt3, Gypc, Gzmb, H3c15, Hace1, Hamp2, Hba-a1, Hck, Hdhd5, Hemk1, Hexb,
Hlcs, Hmbs, Hmcn1, Hmox1, Hspb9, Ifi44, Ifitm6, Ifngr1, Ift140, Ift74, Igf2os, Igfbp3, Igsf23, Ikbke, Il18, Ino80c, Itgbl1, Kctd12, Kctd17, Leap2, Lgals1, Lgmn, LHFP, LOC102635290, Lpin1,
Lpl, Lpxn, Ltb4r1, Ly86, Lyve1, Lyz2, Mad2l1, Marcks, Marco, Mcm4, Meiob, Mettl15, Mib2, Mid1ip1, Mir142hg, Mis18a, Mlxip, Mmd2, Mmp12, Mpeg1, Mpzl2, Mrc1, Msrb2, Mt1, Mthfd1l,
Mtmr2, Mtnr1a, Mustn1, Nbdy, Ndufaf5, Neat1, Nemp1, Nkain4, Nme4, Myc, Npm3, Ear2, Nrde2, Nrros, Nt5e, Nudt16, Olig1, Omd, Osbpl3, Pamr1, Papss1, Pcdh17, Pde4a, Pigbos1, Pla2g7,
Plac8, Plekhg2, Plin4, Plxnb1, Pole, Poli, Postn, Pparg, Ppic, Ppif, Proscos, Prss23, Rbmx2, Rbp1, Rcc1l, Rdh16, Rgs2, Robo1, Rrm2, S100a11, S1pr2, Sae1, Scara5, Cd36, Septin4,
Serpina4-ps1, Serpinb1a, Serpinb6a, Sh3bgrl3, Shld1, Siah1a, Sir2l1, Slc10a2, Slc13a3, Slc15a3, Slc37a2, Slc38a3, Slc39a4, Slc3a1, Slc43a1, Slc44a3, Slc51b, Slc8b1, Slco1a4, Smco4, Smox, Snord22, Sorl1, Sox18, Sparc,
Sparcl1, Spink1, St3gal3, Stap1, Steap4, Stk32a, Sult1e1, Svep1, Tada2b, Tbc1d19, Tceal8, Me1, Ten1, Tent5a, Tex12, Tff3, Tgfbi, Them6, Thrsp, Timd4, Tirap, Tjp3, Tk2, Tkfc, Tmem184c,
Tmem268, Tnfsf9, Tnxb, Tor4a, Tpk1, Traf2, Treml4, Tut4, Tyrobp, Ufl1, Vasp, Vcpkmt, Vim, Wfdc2, Wnt5b, Zbtb16, Zfas1, Zfp503, Zfp653, Zmynd19

Down-regulated or lower (279):
1500015A07Rik 1600023N17Rik 1700128F08Rik 2310030G06Rik 2510019K15Rik 2610007B07Rik 2900064B18Rik 3100003M19Rik 3110001I22RIK 4930533B01Rik 5430406J06Rik Grp 5730406G12Rik 5830443J22Rik 6030400A10Rik 6030451C04Rik 6430590A07Rik 9030411K21Rik 9030425P06Rik 9430011C21Rik 9430098F02Rik 9630010G10Rik 9630017O17 A130019P10Rik AA409087
Abcb10 Abcc2 Abhd14a Abhd14b Acot1 Acot3 Adap2 Adgrl2 Adipoq Alox5ap Apob Arfgef1 Arl5b Arrdc3 Aspa Atm Atp11c AW495222 BC005561 Bcl6 Bco2 Bend7 Bmp2 C030026M15Rik C1rb
C81608 C86942 Ca1 Cadm4 Cald1 Cav1 Cep152 Cep70 Cgas Chd4 Chd7 Cnst Cp Cpeb2 Crebbp Cryab Crygn Csad Csrp2 Cstdc1 Cyp1a2 Cyp2d13 Cyp4a31 D130043K22Rik D330013E07Rik
D330040H18Rik D630036G22Rik D730005E14Rik Daam1 Dapk2 Ddx17 Ddx6 Dgkq Dhcr24 Dipk2a Dixdc1 Dnajb1 Dnajc12 Dnase2a Dpagt1 Drd2 Dusp6 E230013L22Rik Eci3 Egr1 Eif3c Eif4g1 Enkur Enpp1 Epha2
Erdr1x Esrrg Fars2 Fgf21 Fmnl2 Fnip1 G0s2 G6pdx Gabre Gdf15 Gja4 Gkn1 Glyctk Gm16551 Gm2788 Gpbp1 Gpr87 Gstt2 Gt(ROSA)26Sor Gtf2ird2 Gtf3c3 Hsd3b5 Hsp90aa1 Hspa1b Hspa8
Hyal1 Hykk Ibtk Id1 Id2 Ifi27 Igf1it Igfbp2 Igkj1 Insl6 Irs1 Irx1 Jchain Jmy Kif9 Kit Klf10 Klf4 Kmt2e Tgs1 Lipc Lncpint LOC102635020 LOC102639841 LOC215866
Lpin2 Lrp6 Lss Mapkapk3 Mcmbp Mia2 Mia3 Cblif Mindy2 Moxd1 Mup4 Mvp Myoz2 Myrip Ncapd2 Necab1 Nlrp12 Nnmt Npr2 Nrg4 Nup214 Nxpe2 Nxpe4 Obp2a Opn1mw
Or52b1 Orm2 Osgin1 Pank1 Pank3 Paqr9 Pcdh1 Pdap1 Pdk4 Pdpk1 Pdpn Pf4 Phax Phlda3 Pik3r4 Pla2g12a Plac1 Plet1os Plppr3 Prox1 Proz Prpf38b Ptcd1 Pxylp1 Qpct
Rbbp4 Rbm26 Rdh9 Rdx Ret Rfx7 Rhobtb1 Rhox2a Rhpn2 Rlf Rmdn2 Rnf186 Rsf1 Rsph14 Rsrc2 Rtp3 S100a4 S1pr1 Saa2 Saa3 Sall1 Scaper Secisbp2 Secisbp2l Serpine2
Sfr1 Sh3d19 Shb Sik2 Sik3 Slc22a5 Slc25a48 Slc41a2 Slco1a1 Slco2a1 Sox6 Spc25 Spg21 Sppl2a Srd5a1 Srgap2 Suz12 Sybu Syncrip Syt12 Tars2 Tes3-ps Thy1 Tk1 Tle6
Tmem25 Tmprss6 Topors Trappc4 Trh Trip4 Tsc22d1 Tsku Ttc23l Txnip Ugt2b35 Ung Uqcc5 Usp10 Vegfa Vegfb Wdr82 Whamm Wnt8a Zcchc18 Zfp110 Zfp354b Zfp445 Zfp62 Zfp688
Zfp873 Zfp979 Zmat4 Zpr1

Gene set: Nrg4 KO mouse GSE53877 sample 2900
Study: GSE53877
